Gene list: CRCGN016_MCF10A.TP53.M_24H:M15
Species: Homo sapiens
Database: Harmonizome dataset Carcinogenome Chemical Perturbation Carcinogenicity Signatures
Description: benzo(b)fluoranthene 10.98 um perturbation at 24 h in MCF10A.TP53.M (Carcinogenome)
Set type: small molecule perturbation
Association: gene-small molecule perturbation associations by differential expression of gene following small molecule perturbation
Measurement: gene expression by L1000 assay

Increased expression (15):
- ZNF586 (zinc finger protein 586)
- ADO (2-aminoethanethiol dioxygenase)
- COMP (cartilage oligomeric matrix protein)
- BTK (Bruton tyrosine kinase)
- GLOD4 (glyoxalase domain containing 4)
- ZNF134 (zinc finger protein 134)
- TIMM17B (translocase of inner mitochondrial membrane 17B)
- LAGE3 (L antigen family member 3)
- CNRIP1 (cannabinoid receptor interacting protein 1)
- AGL (amylo-alpha-1,6-glucosidase and 4-alpha-glucanotransferase)
- ZNF551 (zinc finger protein 551)
- TIPARP (TCDD inducible poly(ADP-ribose) polymerase)
- RRS1 (regulator of ribosome synthesis 1)
- TXNL4B (thioredoxin like 4B)
- MSRA (methionine sulfoxide reductase A)

Decreased expression (16):
HMG20B PCNA C2CD5 TM9SF2 KRT14 DHRS7 CANT1 HIF1A PIH1D1 TUBA4A PPP2R5E NRIP1 ERC2 NFKBIA CACTIN SMC1A
